# CPC012 PC3 24H-BRD-K74761218-10.0

Organism: Homo sapiens
Source: Enrichr library LINCS L1000 Chem Pert
Set type: genes differentially expressed after treatment with a drug or compound
Resource: https://clue.io/

Up-regulated or higher (89):
- AAGAB (alpha and gamma adaptin binding protein)
- AAK1 (AP2 associated kinase 1)
- ABL1 (ABL proto-oncogene 1, non-receptor tyrosine kinase)
- ADCK2 (aarF domain containing kinase 2)
- ADH5 (alcohol dehydrogenase 5 (class III), chi polypeptide)
- AGL (amylo-alpha-1,6-glucosidase and 4-alpha-glucanotransferase)
- AKR1C2 (aldo-keto reductase family 1 member C2)
- ANK1 (ankyrin 1)
- APEH (acylaminoacyl-peptide hydrolase)
- APIP (APAF1 interacting protein)
- APMAP (adipocyte plasma membrane associated protein)
- APOE (apolipoprotein E)
- ARHGAP19 (Rho GTPase activating protein 19)
- ARHGAP22 (Rho GTPase activating protein 22)
- ARHGAP28 (Rho GTPase activating protein 28)
- ATF1 (activating transcription factor 1)
- ATP2B1 (ATPase plasma membrane Ca2+ transporting 1)
- ATP9A (ATPase phospholipid transporting 9A)
- B3GALT2 (beta-1,3-galactosyltransferase 2)
- CASQ2 (calsequestrin 2)
- CCDC144A (coiled-coil domain containing 144A)
- CCDC15 (coiled-coil domain containing 15)
- CDC14A (cell division cycle 14A)
- CDC14B (cell division cycle 14B)
- CEBPD (CCAAT enhancer binding protein delta)
- COPS7B (COP9 signalosome subunit 7B)
- DCAF11 (DDB1 and CUL4 associated factor 11)
- DCAF6 (DDB1 and CUL4 associated factor 6)
- DCTD (dCMP deaminase)
- DNAI2 (dynein axonemal intermediate chain 2)
- DST (dystonin)
- DUSP22 (dual specificity phosphatase 22)
- EFCAB11 (EF-hand calcium binding domain 11)
- EIF4B (eukaryotic translation initiation factor 4B)
- ELK1 (ETS transcription factor ELK1)
- ENPP1 (ectonucleotide pyrophosphatase/phosphodiesterase 1)
- EPAS1 (endothelial PAS domain protein 1)
- EPHX2 (epoxide hydrolase 2)
- EPS8 (EGFR pathway substrate 8, signaling adaptor)
- ERBB3 (erb-b2 receptor tyrosine kinase 3)
- ESR1 (estrogen receptor 1)
- FAS (Fas cell surface death receptor)
- FEZ2 (fasciculation and elongation protein zeta 2)
- FRMPD1 (FERM and PDZ domain containing 1)
- GAR1 (GAR1 ribonucleoprotein)
- GRB10 (growth factor receptor bound protein 10)
- GRK6 (G protein-coupled receptor kinase 6)
- H4C4 (H4 clustered histone 4)
- HLA-DRA (major histocompatibility complex, class II, DR alpha)
- HMGXB4 (HMG-box containing 4)
- HNRNPH2 (heterogeneous nuclear ribonucleoprotein H2)
- HNRNPH3 (heterogeneous nuclear ribonucleoprotein H3)
- ITGB3 (integrin subunit beta 3)
- ITSN1 (intersectin 1)
- KCNK10 (potassium two pore domain channel subfamily K member 10)
- KDM8 (lysine demethylase 8 (putative))
- KIF18B (kinesin family member 18B)
- KIF22 (kinesin family member 22)
- KRIT1 (KRIT1 ankyrin repeat containing)
- KRT31 (keratin 31)
- LDLRAP1 (low density lipoprotein receptor adaptor protein 1)
- MRM1 (mitochondrial rRNA methyltransferase 1)
- NARS1 (asparaginyl-tRNA synthetase 1)
- NEU2 (neuraminidase 2)
- NFIB (nuclear factor I B)
- NOS3 (nitric oxide synthase 3)
- NPAS1 (neuronal PAS domain protein 1)
- NR2E3 (nuclear receptor subfamily 2 group E member 3)
- NR2F6 (nuclear receptor subfamily 2 group F member 6)
- NR4A2 (nuclear receptor subfamily 4 group A member 2)
- PLEKHH3 (pleckstrin homology, MyTH4 and FERM domain containing H3)
- PMPCA (peptidase, mitochondrial processing subunit alpha)
- PNLIPRP2 (pancreatic lipase related protein 2 (gene/pseudogene))
- PRDX3 (peroxiredoxin 3)
- PTK2B (protein tyrosine kinase 2 beta)
- PTMA (prothymosin alpha)
- PVALB (parvalbumin)
- PVR (PVR cell adhesion molecule)
- RARB (retinoic acid receptor beta)
- RASA1 (RAS p21 protein activator 1)
- RTN3 (reticulon 3)
- SEC63 (SEC63 protein translocation regulator)
- SOS2 (SOS Ras/Rho guanine nucleotide exchange factor 2)
- ST3GAL6 (ST3 beta-galactoside alpha-2,3-sialyltransferase 6)
- STK10 (serine/threonine kinase 10)
- TGFBR2 (transforming growth factor beta receptor 2)
- TMEM230 (transmembrane protein 230)
- TNK2 (tyrosine kinase non receptor 2)
- XK (X-linked Kx blood group antigen, Kell and VPS13A binding protein)

Down-regulated or lower (60):
OLFML2B, LINC00652, DNAJC12, CDKN1A, EED, GJB3, TFDP1, ITCH, TP53BP2, ACKR1, ACTR5, GMIP, COA1, ATAD3A, RLBP1, ATP6V0A4, ASB1, H3C8, IL6ST, ADCY1, CDT1, DEGS1, LDAH, BZW1, CHD7,
HBB, CRB1, NCK2, DHTKD1, APC2, TSPAN4, H2AC8, PUM2, FUT8, CBLL1, GABRP, HAX1, CDC14A, CCNB2, ELAVL1, GAPDH, BLCAP, AP2S1, DDX3X, RITA1, HCG4, STAT5B, PTPRJ, TRIB1, OXCT1,
NIPSNAP1, ETHE1, SKP1, QTMAN, CAMK2G, DMAC2L, DDX6, LINC01558, GDI2, SLC37A4
